6hr pemoline
Rattus norvegicus, Enrichr library TG GATES 2020

Set type: genes differentially expressed in rat or human cells and tissues after a compound
Resource: https://toxico.nibiohn.go.jp/english/

Genes (235):
Abcb1a Abcc2 Abcc6 Abcd3 Abcg5 Abcg8 Acaca Acbd6 Acly Acot2 Acot4 Acss2 Adgrl1 Agl Ago1 Agrn Ahi1 Akap9 Aldh1b1 Amot Anapc2 Angptl4 Anks4b Apol9a Aqp8
Arhgap26 Arhgap42 Arhgap6 Arl11 Arpp19 Arrdc3 Asap2 Asphd1 Bmf Btg2 Capn5 Casp8 Cbfa2t2 Cbx5 Cc2d2a Ccdc34 Ccnd1 Cd1d1 Cdca8 Ceacam1 Cgn Chmp4c Chpf Cobl Corin
Cpd Cpt2 Crebbp Cxcl1 Cyp26b1 Cyp2d4 Cyp4a3 Dag1 Dbndd1 Ddx18 Ddx46 Ddx6 Dixdc1 Dmgdh Dpy19l3 Dpy19l4 Dyrk2 Ech1 Eci1 Eif1a Eif1b Eif2b3 Elapor1 Elk4 Eppk1
Etv6 Evc Extl1 Faap20 Fasn Foxp1 Fzr1 Gadd45a Gadd45b Gldc Glyatl2 Gngt2 Golim4 Golm1 Hacl2 Hdip1 Herc3 Hes6 Hmgcs1 Hmox1 Hnrnpd Hnrnpdl Hsd17b7 Hspa14 Hsph1
Hykk Id4 Ier3 Igfbp1 Igfbp5 Il1r1 Iqsec1 Irs3 Itsn2 Junb Kat6a Kctd9 Kdm2a Khnyn Kif16b Klc1 Kmt2e Lims2 LOC100912093 LOC100912151 LOC102546943 LOC102546992 LOC102547700 LOC102550606 Lrp5
Lurap1l Lyst Magi3 Mcu Me1 Mgam Mgll Mid1ip1 Mki67 Mmd2 Mpdz Msmo1 Mvd Myc Naa10 Nampt Nbn Ndufaf4 Nfil3 Nkx2-3 Nnmt Nt5e Nudt4 Nup58 Pabpc1l2a
Pam16 Per2 Pet100 Pfn2 Phldb2 Pik3r1 Pklr Pkp4 Pla2g12a Plxna2 Pmvk Pnpla3 Ppm1k Ppm1l Pptc7 Prelid2 Prh1 Prlh PRSS43 Psat1 Psph Tep1 Ptprd Ptprf Pum1
Pxmp4 Raph1 Rbm47 Rcbtb2 Rnf126 Rnps1 Rreb1 RT1-CE16 S100a14 S100a6 Scd Sdf2l1 Sema4g Sf3b1 Shank2 Siah2 Slc12a3 Slc23a2 Slc25a25 Slc25a48 Slc38a2 Slc6a6 Slco1a4 Slco2a1 Snrnp48
Son Spata13 Spsb4 Sptbn2 St3gal1 Stat3 Steap3 Stip1 Stk24 Tbc1d31 Tbl1x Tbl1xr1 Tcf7l2 Tent5a Thoc5 Tmcc3 Tmem50b Tnrc18 Tnrc6a Tob2 Tom1l2 Tpm4 Trrap Usf2 Vav2
Vwf Wsb1 Wwc1 Xpnpep2 Yars1 Yrdc Zbtb43 Zfp213 Zfp467 Zyg11b
